Organism: Mus musculus
Source: Enrichr library SysMyo Muscle Gene Sets
Set type: genes differentially expressed in disease samples or models against controls
Resource: http://sys-myo.rhcloud.com/

Down-regulated or lower (152):
Rbbp4, Mllt3, Ptpn3, A930011G23Rik, Angptl1, Cyp2e1, Fchsd2, Slc15a2, Acvr1b, Epb41l4b, Sh3pxd2b, Tgfbr3, Rtn2, Zfp280c, Rftn1, Zfp160, Plod2, Ccdc69, Serpinb6b, Cc2d2a, Clcn1, Prkcg, Rhbdl3, Dapk1, Zfp612,
Tshz1, Asb12, Zfp40, Adgrg6, Bhlhb9, Ift70b, Rgs5, Arhgap42, Pxylp1, Camk2b, Napb, Mlxip, Wls, Zhx2, Lmo7, Gpcpd1, Evc, Fgf16, Adamtsl4, Pfas, Kcnd3, Tspan7, Tasor2, Penk, Zfp827,
Iqcb1, Tnfaip8, Vstm4, Acot6, Znrf3, 1110046J04Rik, Klhl8, Mkx, Ppp1r3d, Arhgef5, Smim5, Zfp120, Ssu2, Ibtk, Spata6l, Zfp661, Dtna, Khk, Zfp1, Cblb, Actr3b, Slc7a9, Scgb3a1, Mogat1, Dhrs13,
Plekha5, Gramd1b, Dzip1l, Guca2b, Ccni, Pfkfb1, Ppil6, Zfp54, Slc41a1, Asb5, Phkg1, Gpr22, C1qtnf12, Mir17hg, Zfp41, Dgkz, Tcf7l2, Fign, Rnf217, Ccrl2, Zfp420, Adamts7, Aqp1, Art4, Adgrl1,
Ehbp1, Tnfrsf21, Mblac1, Pgcka1, Sccpdh, Bbs2, Mgat5, Acvr2b, Rnf150, Pcnt, Kcna1, Zbtb8a, Tmem98, Magi3, Emilin2, Ppp2r2a, Ube2l6, Nr3c2, Ube2e3, Mep1b, Ccdc8, Mindy4, Gypc, Mamdc2, Cacnb2,
Enkur, Susd2, Zfp521, Map7, Rad52, Nmrk1, Zmym2, Upf2, Patz1, Arhgap20, Asb4, Rhobtb3, Slc51b, Zfp260, Lrrc3b, Abcc1, C1qtnf9, Btc, Cyp2d22, Slc35f1, P4htm, Ggt1, Mrtfb, Nipsnap2, Gprasp2,
Tceanc2, Fam217b

Gene list: MGS1284 Murine heart pan PPAR agonist 6mgkg v untreated GSE31561
Study: GSE31561
